# PLEKHO2

Organism: Homo sapiens
Source: Harmonizome dataset CM4AI KOLF21J CRISPRi Gene Perturbation Atlas
Set type: gene perturbation
Association: gene-gene perturbation associations by differential expression of gene A following perturbation of gene B
Measurement: gene expression by RNA-seq

pleckstrin homology domain containing, family O member 2.  (NCBI Entrez Gene Database, 80301)

Increased expression (283):
NME9, ZSCAN22, TDRD1, POLR2J2, CSRNP1, NPIPA8, PADI3, NOXO1, ALOXE3, TPTE2, PECAM1, MID2, BTRC, OPRL1, KISS1, SULT1A2, PDZRN4, SSUH2, PFN4, CXCL13, FAM86B2, ELMOD1, PKHD1L1, OVCH2, EBI3,
SERPINA10, DCST1, GRIN1, DUSP10, GJA9, HAAO, OR10A2, COL20A1, GUCA1B, SERPINE1, CD5, NYAP2, HES3, ZNF662, SLC6A2, SLC5A8, CABP4, PON1, SLC25A45, LMO1, ZGRF1, CRIP1, CBY3, TMEM82, NUDT18,
FOXJ1, CRYGA, TAS2R19, MYL3, TPPP, RNF34, CD68, KCNE4, OSBPL6, KCNJ4, LILRB3, NSMF, PPP1R3G, SHCBP1L, KCNRG, HCRTR2, SERF1B, OTUD6A, BRINP3, BTF3L4, PLCXD3, SPMIP1, VPS26C, RELCH, STING1,
DEFB108B, ERVW-1, ALDOB, UNC93A, OPRM1, LTB4R2, OTUD3, AHNAK2, PKD2L1, DEPP1, DNAI7, ANKRD40CL, TEKTL1, EPCIP, TNS1-AS1, SAXO4, PNMA8C, CCDC194, ACP4, CFAP299, TENT5D, SPACDR, TAFA3, MINAR2, ENKUR,
BDKRB2, PELI3, CRLF2, CLDN1, MBD2, PCDHB10, WDR38, POMC, OAS2, PCDHA7, RAB41, COX7A1, DNAI2, PRKAG3, CBLN3, CXCL16, LRIT1, TTR, ACTL6B, DOK2, GATA4, LEKR1, PLEK2, SAMD11, SCART1,
MTMR11, C6orf118, FAM186A, MIP, CPED1, NCK2, VMAC, SH2D4B, HSD17B1, C2CD4D, AGXT2, HPSE2, CCL15, DSC1, MS4A7, CHI3L2, GRIN3B, P2RX1, SLC7A9, KLF5, ZNF701, NPIPB15, GP1BB, NPPA, SPG11,
ERICH6, CT55, ART1, OXGR1, RAD51AP2, RAD51AP1, PCDHA11, ZFP92, FLRT3, INSL3, RIN3, PLA2G2A, GBX2, TMEM255A, ZNF837, GJC2, GOLGA8O, DLGAP5, CFB, CSDC2, PSG7, NTF4, PRR35, ITGAD, CFAP61,
RHBDD1, VAV1, NR5A1, IP6K3, GPR61, INCA1, DND1, UPK2, FOSB, PRSS51, ANPEP, OPN1SW, PXT1, KCTD4, ADRA1B, FOXP3, MAPK8IP2, TICAM1, RAB7B, APOL5, GH2, CYP2C19, ICAM5, SFN, SLC22A9,
NR4A2, RAMP1, EMCN, CSF3R, FGF7, NUTM2D, FGF9, POU3F2, MAP3K5, GPR78, DAND5, MS4A12, P3H4, GABRA1, SCLT1, APOBEC2, COL23A1, GPR137, RNF149, MRPS14, RASGEF1C, PCDHA5, TRIL, IFT81, DOT1L,
HBP1, ACTR3B, ZNF300, LAMA3, PLEKHA5, ZNF395, PTPN2, CHCHD1, DNAJC3, ILF3, ZNF664-RFLNA, AKIRIN1, MAN2A2, RET, PYCR3, SLC16A1, LLGL2, PON2, METTL15, PSD3, MAU2, BRINP1, CDK13, COPA, EFHD1,
PTK2, KANK3, TLNRD1, TTC7B, TSC22D1, CNTROB, LRRC7, FSAF1, GABRP, ATP11B, ENG, AKAP8L, NUDT9, DONSON, DHRS4L2, STPG4, PWP1, PRDM5, ABHD12B, DSG2, CC2D1B, POLE2, GULP1, TRIM14, ECPAS,
ZNF714, CAMK2D, HS6ST1, ZNF286A, PHLDB2, MYO15B, TRIM44, ANKRD27

Decreased expression (155):
ERCC6, POMT1, JAKMIP3, ASF1A, FANK1, NUP62, RPL8, S1PR3, TOR3A, DOCK10, SYT10, TP53INP1, SLC35E1, ST6GALNAC4, BORCS6, CCDC39, ST8SIA6, RGS16, FGF14, ZNF570, ARHGEF16, MORN3, FN3KRP, SIK2, EHHADH,
TMA7, HLA-F, TUFT1, SLIT1, DPYSL4, NT5E, SPESP1, RASSF9, STK31, MEP1B, PROM2, CFAP141, H4C11, TMSB15C, DNAH1, NTMT2, SMC1B, KCND1, SLC5A2, IRF7, VWA5B1, ZBTB14, FLT3LG, UBXN1, CFAP144,
PCDHB4, CIDEB, HBQ1, WDR93, ASB14, CD70, PPP1R3C, MSH4, PTPN6, LYPD3, ZNF823, CNGA4, GFI1B, AGER, MESP2, SOWAHD, ZCCHC18, ETNPPL, HTR1E, RHBG, IL21R, KCNA3, SPATA18, LRRC38, CERCAM,
NOS2, GK5, C12orf75, INTS8, MRPS17, TAB1, DNAJA2, RRP7A, LHX4, MATN1, SPPL2B, MTERF2, NECAB3, ATP5MK, MRPL52, PAQR4, ZNF157, ALG1L2, SRCIN1, ZNF473, NDUFS6, KIFC3, TCERG1, ZNF23, CABLES2,
RPL10, GSS, ZMPSTE24, GPSM1, KLHDC8B, ZNF789, STPG1, H4C16, ERAP1, ZNF546, CLVS1, PNPO, VWA2, ECHDC1, SRSF3, CLCN7, DUT, BTBD9, MOB2, KCNAB2, AGO4, OTUB1, GLUD1, MYOF, SMARCAD1,
ST6GALNAC5, SLC19A1, IFT46, CAPN7, DDX6, ANXA5, RAB33A, MYO3B, UBP1, C12orf57, RFX2, NES, BNIPL, CHD5, PCDH20, EMILIN2, C6orf52, RPL19, CHRNA3, PSTPIP2, SYNJ1, NCAPD3, ZCWPW1, SNRPD2, OIP5,
CFAP221, RC3H2, RPL36AL, NGLY1, RNGTT
